Gene set: estradiol DB00783 human GSE1153 sample 2734
Species: Homo sapiens
Database: Enrichr library Drug Perturbations from GEO
Study: GSE1153
Set type: genes differentially expressed after treatment with a drug or compound
Resource: http://www.ncbi.nlm.nih.gov/geo/

Up-regulated or higher (388):
CARS1, CBX3, ACTB, LRIG1, CADM1, PRKX, CCT8, LOC728844, RPL36A, RPL23, CCT2, HNRNPK, CLSTN1, HYOU1, M6PR, LRRC14, EIF4G2, TOB1, POP7, QSOX1, HSPD1, MT2A, VCP, HSP90AB1, VEGFA,
NDUFS3, ATP1B1, CCN1, PFN2, MORF4L2, SERPINE2, ATP5F1A, MCM6, PSAP, LARP1, CALU, ORC1, CIZ1, CAPZA1, SDHA, RHOBTB3, HYAL2, OTUD4, TRIM37, AASDHPPT, PSMD11, NXF1, UBE2S, FST, ENPP2,
APEX1, NHERF1, RPL30, RPL3, LDHA, ITGB5, ZNF22, CNIH1, RTN4, RARS1, RRS1, KRT19, SLC25A3, NBPF9, TGM2, DDX21, CYCS, SRP19, FTO, CCND1, XRCC5, AGO2, MLLT11, EIF3CL, ATP6V1B2,
LAMP1, SLC39A14, DHRS2, PDCD6, JARID2, ARPC2, CIAO1, CCZ1B, PTBP1, ZFAND5, ATP5PD, SLC39A6, RPS24, IER3, PRDX1, COX7C, SRSF2, TEX261, LOC730004, APP, SSB, CLDND1, SEMA3A, ARF1, HNRNPH2,
PAICS, PLOD3, EFR3A, USP7, TPX2, LDHB, MLEC, TCEA1, EXTL3, METAP1, RPL41, ENTPD6, SCARB1, AP3D1, SRSF6, SEC11A, NCKAP1, CANX, CAPZB, AFG3L2, TRPC4AP, DYNC1H1, PRCP, TIMP1, ERH,
RPS6, BECN1, POLR2B, DNAJA1, RYBP, MAPK6, RTL8C, MYH9, TMX1, HSP90B1, KARS1, SYPL1, RAB31, KDELR2, PCNA, HNRNPA1, DDX5, BMS1, DDIT3, TMED10, SUMO2, RAD21, SPTLC1, VCL, YWHAQ,
ZNF146, SLC30A1, ARPC5, CDC37, TCP1, GLO1, TRRAP, HSPA5, GOT2, CD151, TMEM123, YWHAZ, MANF, SIAH2, RNF11, CTPS1, EIF4G1, RBBP8, CLIC4, CD81, PTMA, ZC3H11A, HERPUD1, PALLD, MDH1,
QRICH1, AATF, ADIPOR2, SRRM1, VGF, CAPN2, SLC7A5, CLEC11A, MBD3, MAP2K1, NCOA4, NUCLEOLIN, MT1E, UFD1, SMOX, DNAJC9, WDR45B, PSMA4, SHOC2, UBC, PXDN, CKAP4, NRDC, TMEM131, CLTA,
SDC1, GARS1, TMEM59, IGHA1, UBA2, UGDH, COPA, URI1, FOXJ3, RPS27A, TMBIM6, LOC731049, SUGP2, MAGEA5P, ADGRG1, GLB1, SGK1, AP2B1, XBP1, PPIB, CA12, TACC1, DDX17, DYNC1I2, HNRNPCL1,
RPS25, CD164, HNRNPC, RHOQ, C1D, ENO1, MTHFD2, PRKAR1A, PPM1D, GANAB, ECHS1, ZMIZ1, EBNA1BP2, SRPX, MAF, TMED9, PDIA3, CDK14, PRNP, FAT1, UPF3A, CCND2, CYFIP1, HERC2P9, HLA-B,
LAPTM4B, NPTN, DKC1, ALG8, TYMS, PDAP1, STARD7, HSP90AA1, NARS1, ARID5B, HSPA8, TTC1, POLR2M, EIF3D, SFRP1, PLOD1, TAF7, CHUK, NCOR2, ACTL6A, APLP2, PODXL, CSE1L, PI4KAP2, B2M,
FN1, YBX1P2, CDC42EP1, COL6A3, VAMP7, GDI2, GREB1, HMGN2, ANP32B, HPCAL1, DUT, SEC22B, TLK2, PABPC4, STIP1, SEC23A, JADE2, VDAC3, PTTG1IP, GRK5, PHGDH, SERPINA1, KIF21B, LTA4H, DPYSL2,
ALDOA, EZR, EIF4A2, RRP1B, MCFD2, NECTIN2, KAT2A, LBR, BAG6, ARL6IP1, TARS1, CEBPB, EIF4B, CSNK1E, RNPS1, PSMB1, TOMM70, EIF4A3, PGAM1, G3BP2, B4GALT1, EIF3G, KIF2C, AMPD2, PPP2CB,
MYL12A, RPN2, PSMD1, PRPF8, SNRNP200, FBXO9, PPP1CC, LEPR, PSMD2, GNB1, HMGXB4, COPS5, SRSF3, DDX3X, RPL11, CBX1, ATP6AP1, LYPLA2, COL4A2, MSN, POFUT2, TMEM184B, ANOS1, POLE3, YBX1,
ZFP36L1, NAP1L4, RAC2, XPO1, SEPTIN9, CAP1, SDC3, GADD45A, ATF4, RPL27A, TMED2, LMNB1, RPS23, ANP32A, VEZF1, PARK7, DUXAP9, TOMM20, CTTN, LOC100130308, OGA, PSMC1, ARL2BP, PTPN12, CCNI,
CSK, MAP1LC3B, FKBP2, SEPTIN7, ADAR, PIP4K2B, CLDN4, TUBGCP3, WDR1, BMI1, DLG5, IARS1, RPS3A

Down-regulated or lower (212):
ACOT2, ADRM1, AP3B2, APOC4, APRT, ARAF, ARPC1B, ATOX1, ATP6V0C, BABAM2, BCL2L1, BLVRB, BOLA2, CAPNS1, CD70, CDA, CDC20, CDK2AP2, CDKN1A, CEP250, CHAD, COX4I1, COX6A1, COX6B1, COX7A2,
COX8A, CRTC1, CSDC2, CSNK2B, CSTB, CYB5R3, DEDD, DGCR6, DNAJC8, DRAP1, EEF1D, EIF3F, EIF4EBP1, ERGIC3, FADS3, FAM89B, FAU, FLOT1, FOXG1, FTH1, FTL, GABARAP, GDF15, GJB3, GNAS,
GNG5, GPRC5A, GPX1, GPX4, GSN, GSTO1, GSTP1, GUK1, H2AZ1, H2BC12, HDGF, HINT1, HMGA1, HSPA1B, HSPB1, ID1, ID3, IFITM1, IFITM3, IL18, IL32, ITGA3, KDELR1, KRT18, KRT34,
KRT75, KRT81, LAMB3, LIMK1, LMTK1, LOC100133665, LRP10, LSM2, LUZP1, LY6E, MCM7, MDK, MGAT1, MIF-AS1, MPC2, MT1A, MT1B, MT1F, MT1H, MT1M, MT3, MYL9, NAT9, NCF1, NDST1,
NDUFS6, NDUFS8, NELFE, NFKBIA, NINJ1, NME1, NME2, NME4, NNMT, NUDC, OAZ1, P4HB, PALM, PCBP2, PDE6D, PDLIM1, PDLIM4, PFKL, PFN1, PIGO, PKM, PLAU, PLEC, POLR2I, POLR2J,
POLR2L, PPP6R1, PRDX2, PSMB5, PSMB6, PSMC4, PTMS, PTOV1, RAB11FIP3, RALY, RBP1, RHOC, RPL12, RPL13, RPL13A, RPL18, RPL19, RPL23AP74, RPL27, RPL28, RPL29P11, RPL35, RPL37, RPL37A, RPL38,
RPL4, RPL9, RPLP0, RPLP1, RPLP2, RPS10, RPS11, RPS13, RPS15, RPS15A, RPS17, RPS18, RPS21, RPS27, RPS28, RPS3, RPS9, RPSAP61, S100A10, S100A11, S100A2, SARS1, SCAMP3, SCAP, SELENOW,
SFN, SIGMAR1, SQSTM1, SRP14, SSR2, SSR4, STRA13, SYNGR2, SZRD1, TAGLN2, TGFBI, TIMM17B, TK1, TKT, TLN1, TMEM147, TMPRSS6, TMSB10, TMSB4X, TPI1, TRAF4, TRIP10, TRIP6, TSPAN4, TSPO,
TUBA3E, TUBB3, TUBB4B, TUFM, TWF2, UBA1, UBE2C, UQCRQ, UTF1, XRCC1, ZNHIT1, ZYX
